# KDM4C

Organism: Homo sapiens
Source: Harmonizome dataset CM4AI KOLF21J CRISPRi Gene Perturbation Atlas
Set type: gene perturbation
Association: gene-gene perturbation associations by differential expression of gene A following perturbation of gene B
Measurement: gene expression by RNA-seq

lysine (K)-specific demethylase 4C. This gene is a member of the Jumonji domain 2 (JMJD2) family. The encoded protein is a trimethylation-specific demethylase, and converts specific trimethylated histone residues to the dimethylated form. This enzymatic action regulates gene expression and chromosome segregation. Chromosomal aberrations and changes in expression of this gene may be found in tumor cells. Alternative splicing results in multiple transcript variants. [provided by RefSeq, Jan 2015] (NCBI Entrez Gene Database, 23081)

Increased expression (251):
GPR75, HES3, NOD2, TNFSF15, RRAD, SLC25A45, GJA10, KCNJ4, OPRL1, GABRA5, GPR22, TCAF2, CELA3A, CD163, INHBB, LRRD1, NR1H4, SLC6A1, FAM167B, ADAMTS9, IZUMO3, SCN2B, KLRK1, IL22RA1, TXNDC8,
BRINP3, PTGFR, LOC105378220, THEMIS, SLC10A4, NPB, CNDP1, PODN, AMELX, FXYD3, CD22, ANKRD30B, MS4A12, RNF39, ETV7, GMFG, LRRC10B, UBA7, SHE, SPINK14, STOML1, STOML2, B3GNT8, RNF133, ATP1A4,
SP5, CHRDL2, OR9H1, YIPF5, ST6GALNAC2, CAPN9, DUSP9, TMIGD1, MLN, TMPRSS7, OR1C1, ASB9, PELI3, OR52E5, PHF24, CCDC198, ACKR5, CIROZ, SPATA31H1, FAM240A, CPNE8-AS1, ANKRD42-DT, IRF2-DT, MAP3K4-AS1, MYMK,
SEPTIN12, ERFE, OR51M1, VSIG8, BHLHA9, TLR7, TMCO2, PCDHB11, DTHD1, CATSPERT, LIPC, RLBP1, SLC22A16, KLHL35, HNF4A, SLAMF8, C1QL2, DYNLRB2, GATA3, SYT15, GPR132, OR10AG1, ALG10B, UTS2, CCR9,
CCR3, CDK5R2, NPFF, PIGZ, DUSP26, RNASE12, GLT1D1, PKDREJ, KCNF1, CYS1, CGB2, MCCD1, P2RY13, THBD, SAMD9, HK3, FAM163A, LRRC46, KCNK4, EXTL1, CST1, CERKL, SYNE3, ADGRA1, GRK1,
CXCR5, CPSF4L, ZC3H11D, PTPN20, ROS1, NMBR, HPGDS, EOMES, SLC17A2, BTG4, SLC36A2, MZB1, CFB, ITGAM, MYADML2, MYLK2, FGR, TF, TPPP3, NR5A1, NT5C1B, PRTN3, LHX5, CD27, RILPL2,
MOS, TRHR, CYBB, TECRL, RGR, DDX39B, KCNK18, TGM1, PPP1R3G, TFDP3, SCN3A, CARNS1, AP1S2, FUT3, CCNO, HEPN1, PRAP1, MAPK11, EGLN1, C4BPA, LYZL4, IL10RA, MYOZ2, ELANE, TOPAZ1,
TMPRSS13, COQ3, MTSS2, CHRNB4, APOA1, TMEM223, FOXO1, QKI, MMP3, AGT, WDR31, PTH1R, LSM5, GPR39, DNAJB12, RAC2, TMEM268, COL9A3, THUMPD1, LCP2, CRYBG3, CTNNAL1, TRIB1, DPF2, PKD1L2,
RNPEPL1, SDHB, SLC2A11, NENF, HNRNPL, TMEM131, NDUFB5, SHB, ZNF414, EFR3A, MPC2, RPS27L, SPG21, CAV3, ST8SIA1, MRPS21, TCP1, DIABLO, TBC1D17, GCNT7, WFDC2, FRMPD4, SLC25A32, PLEKHG1, MRPL22,
OPA3, ADGRL4, TRIM5, YIPF4, MARK4, IDS, CRTC1, RGS22, UHRF1, ZNF18, RHOQ, CCDC120, CHGA, CHRNA3, MXRA8, STARD13, NUP42, TPCN1, APOBEC3C, RAB4A, HECTD1, CFDP1, HLA-DPB1, KIAA1614, BCKDHB,
STPG4

Decreased expression (126):
- MINDY4B (MINDY family member 4B)
- LRRC66 (leucine rich repeat containing 66)
- POLRMT (RNA polymerase mitochondrial)
- RSPH1 (radial spoke head component 1)
- SPHK1 (sphingosine kinase 1)
- MTCL1 (microtubule crosslinking factor 1)
- SPX (spexin hormone)
- GSTT2 (glutathione S-transferase theta 2 (gene/pseudogene))
- MPP4 (MAGUK p55 scaffold protein 4)
- ARHGEF25 (Rho guanine nucleotide exchange factor 25)
- SPMIP9 (sperm microtubule inner protein 9)
- NABP1 (nucleic acid binding protein 1)
- ZPLD1 (zona pellucida like domain containing 1)
- GUCY2D (guanylate cyclase 2D, retinal)
- CYP4Z1 (cytochrome P450 family 4 subfamily Z member 1)
- ACTR3C (actin related protein 3C)
- SLC27A5 (solute carrier family 27 member 5)
- GCKR (glucokinase regulator)
- H2BC10 (H2B clustered histone 10)
- MUSK (muscle associated receptor tyrosine kinase)
- GARIN1A (golgi associated RAB2 interactor 1A)
- RTL5 (retrotransposon Gag like 5)
- MINAR1 (membrane integral NOTCH2 associated receptor 1)
- USP46 (ubiquitin specific peptidase 46)
- RAB36 (RAB36, member RAS oncogene family)
- KDM4C (lysine demethylase 4C)
- NHLRC1 (NHL repeat containing E3 ubiquitin protein ligase 1)
- BTRC (beta-transducin repeat containing E3 ubiquitin protein ligase)
- BBS7 (Bardet-Biedl syndrome 7)
- CCDC17 (coiled-coil domain containing 17)
- GABRB2 (gamma-aminobutyric acid type A receptor subunit beta2)
- KIAA0232 (KIAA0232)
- LBHD1 (LBH domain containing 1)
- TMPRSS11F (transmembrane serine protease 11F)
- ROBO4 (roundabout guidance receptor 4)
- PAX7 (paired box 7)
- PRP4K (pre-mRNA processing factor kinase PRP4K)
- OR9Q1 (olfactory receptor family 9 subfamily Q member 1)
- AVIL (advillin)
- BCO1 (beta-carotene oxygenase 1)
- MSR1 (macrophage scavenger receptor 1)
- CFAP61 (cilia and flagella associated protein 61)
- C6orf163 (chromosome 6 open reading frame 163)
- DAPL1 (death associated protein like 1)
- NBPF20 (NBPF member 20)
- ITGA11 (integrin subunit alpha 11)
- INSL6 (insulin like 6)
- CFAP47 (cilia and flagella associated protein 47)
- RIN3 (Ras and Rab interactor 3)
- TMEM255A (transmembrane protein 255A)
- ZNF703 (zinc finger protein 703)
- DYDC1 (DPY30 domain containing 1)
- ITGA4 (integrin subunit alpha 4)
- GPR171 (G protein-coupled receptor 171)
- NRIP3 (nuclear receptor interacting protein 3)
- ZNF530 (zinc finger protein 530)
- FRMD1 (FERM domain containing 1)
- DNAH1 (dynein axonemal heavy chain 1)
- ZNF597 (zinc finger protein 597)
- LOC102723564 (E3 ubiquitin-protein ligase HERC2-like)
- MTCH2 (mitochondrial carrier 2)
- HNRNPM (heterogeneous nuclear ribonucleoprotein M)
- ABAT (4-aminobutyrate aminotransferase)
- DENND6B (DENN domain containing 6B)
- B4GALNT4 (beta-1,4-N-acetyl-galactosaminyltransferase 4)
- NUTM1 (NUT midline carcinoma family member 1)
- SYNJ1 (synaptojanin 1)
- GRIK4 (glutamate ionotropic receptor kainate type subunit 4)
- VSTM2A (V-set and transmembrane domain containing 2A)
- ERAP1 (endoplasmic reticulum aminopeptidase 1)
- HEATR4 (HEAT repeat containing 4)
- SMC5 (structural maintenance of chromosomes 5)
- LRP5 (LDL receptor related protein 5)
- SLC43A3 (solute carrier family 43 member 3)
- RBFOX1 (RNA binding fox-1 homolog 1)
- MAP3K3 (mitogen-activated protein kinase kinase kinase 3)
- ZNF532 (zinc finger protein 532)
- CTNNA2 (catenin alpha 2)
- SFRP4 (secreted frizzled related protein 4)
- GPAA1 (glycosylphosphatidylinositol anchor attachment 1)
- ACAD11 (acyl-CoA dehydrogenase family member 11)
- MAN2A1 (mannosidase alpha class 2A member 1)
- MBD4 (methyl-CpG binding domain 4, DNA glycosylase)
- R3HDM1 (R3H domain containing 1)
- RILP (Rab interacting lysosomal protein)
- DVL3 (dishevelled segment polarity protein 3)
- SLC7A8 (solute carrier family 7 member 8)
- CNGA1 (cyclic nucleotide gated channel subunit alpha 1)
- PAFAH1B2 (platelet activating factor acetylhydrolase 1b catalytic subunit 2)
- PCDHGA5 (protocadherin gamma subfamily A, 5)
- CCDC68 (coiled-coil domain containing 68)
- B3GNT4 (UDP-GlcNAc:betaGal beta-1,3-N-acetylglucosaminyltransferase 4)
- MYLK3 (myosin light chain kinase 3)
- CSGALNACT1 (chondroitin sulfate N-acetylgalactosaminyltransferase 1)
- ZNF471 (zinc finger protein 471)
- ST8SIA4 (ST8 alpha-N-acetyl-neuraminide alpha-2,8-sialyltransferase 4)
- FUT9 (fucosyltransferase 9)
- ZFP14 (ZFP14 zinc finger protein)
- EML3 (EMAP like 3)
- B3GALT4 (beta-1,3-galactosyltransferase 4)
- SLC1A1 (solute carrier family 1 member 1)
- DNAH11 (dynein axonemal heavy chain 11)
- TENM3 (teneurin transmembrane protein 3)
- ARHGEF6 (Rac/Cdc42 guanine nucleotide exchange factor 6)
- SLC35F6 (solute carrier family 35 member F6)
- ENTPD2 (ectonucleoside triphosphate diphosphohydrolase 2)
- GTF2E2 (general transcription factor IIE subunit 2)
- NME1 (NME/NM23 nucleoside diphosphate kinase 1)
- EPPK1 (epiplakin 1)
- UGGT1 (UDP-glucose glycoprotein glucosyltransferase 1)
- KIFAP3 (kinesin associated protein 3)
- C12orf75 (chromosome 12 open reading frame 75)
- PACC1 (proton activated chloride channel 1)
- MEGF6 (multiple EGF like domains 6)
- H2AC6 (H2A clustered histone 6)
- RHBDF1 (rhomboid 5 homolog 1)
- ASTN2 (astrotactin 2)
- GRAMD2B (GRAM domain containing 2B)
- POLD2 (DNA polymerase delta 2, accessory subunit)
- NRCAM (neuronal cell adhesion molecule)
- COL8A1 (collagen type VIII alpha 1 chain)
- AQP3 (aquaporin 3 (Gill blood group))
- NUTM2E (NUT family member 2E)
- FERRY3 (FERRY endosomal RAB5 effector complex subunit 3)
- XRCC3 (X-ray repair cross complementing 3)
- PABIR3 (PABIR family member 3)
